Set: BRD-A22713669_BVT 948_A375_24.0_h_10.0_um
Species: Homo sapiens
Database: Harmonizome dataset LINCS L1000 CMAP Signatures of Differentially Expressed Genes for Small Molecules
Set type: small molecule perturbation
Association: gene-small molecule associations by differential expression of gene following small molecule perturbation
Measurement: gene expression by L1000 assay

Increased expression (155):
DEPP1, VTCN1, SCN3A, MYB, RAPGEF4, CA12, MYBPC1, JUNB, NOX4, VAV3, FGL2, TGFBR2, TNFRSF11B, PLK2, ZFP36, MEF2C, ADM, RGS16, IER5, ARMCX1, EMCN, DOK5, PTGER4, CD24, STC1,
SOD2, GADD45A, SFRP4, H2BC8, BTG1, DUSP1, ADGRF5, NR4A3, BHLHE40, GNAS, DDAH1, LDB3, SCGB2A2, GEM, JUN, CD93, DUSP5, NFIL3, JAG1, SPRY1, KCTD12, CCN1, GIMAP6, CXCL11, GATA6,
BBOX1, TRD, THBS1, BMP2, IGFBP5, PPP1R15A, RGS2, VEGFA, ADGRL4, RCBTB2, HMOX1, ACKR3, SULF1, MYC, DUSP2, RUBCNL, TPD52, CXCR4, MS4A3, FBXO11, ERBB4, RGCC, SERPINA1, LRRC32, OLFM4,
MMP1, MMP7, 1060P11.3, CLDN7, NEB, SCGB1D2, MEIS2, PYCARD, RAPGEF5, CASP1, SCGB2A1, CHI3L1, LDB2, HDAC9, CRABP2, ATF3, SERPINB2, HSPA6, TFF3, KCNJ2, H1-2, ASS1, INSM1, EGR1, FOS,
HLA-DQB1, CADM1, CCN2, CPQ, THSD7A, PTN, VLDLR, ST6GALNAC5, NFASC, CA2, TRDV3, HILPDA, FRZB, LOC100505650, RCAN2, SLC2A3, PTPRO, IRAG2, GJA1, DEPTOR, GABRP, ESR1, KLF4, EIF4A1, CX3CR1,
EPAS1, HBEGF, ANGPT2, LGMN, FRY, ARHGAP29, ADRB2, LPAR6, PLXNA2, PDLIM5, CLDN3, HLA-DQA1, SWAP70, TTN, PTP4A3, NRG1, F11R, FGFR2, LYN, DDIT3, STC2, GADD45B, TRA2A, TEK, CRABP1,
TOX, MYBPC2, S100A8, PRUNE2, IL33

Decreased expression (146):
- KIF18B (kinesin family member 18B)
- LEF1 (lymphoid enhancer binding factor 1)
- CBX6 (chromobox 6)
- AKT1 (AKT serine/threonine kinase 1)
- BMI1 (BMI1 proto-oncogene, polycomb ring finger)
- GSTP1 (glutathione S-transferase pi 1)
- PCOLCE (procollagen C-endopeptidase enhancer)
- ADD3 (adducin 3)
- RPA3 (replication protein A3)
- GNA11 (G protein subunit alpha 11)
- UNC119B (unc-119 lipid binding chaperone B)
- MPRIP (myosin phosphatase Rho interacting protein)
- SCRG1 (stimulator of chondrogenesis 1)
- TM9SF2 (transmembrane 9 superfamily member 2)
- NOTCH2 (notch receptor 2)
- POLE2 (DNA polymerase epsilon 2, accessory subunit)
- PRKCA (protein kinase C alpha)
- IFT25 (intraflagellar transport 25)
- TRAM1 (translocation associated membrane protein 1)
- RER1 (retention in endoplasmic reticulum sorting receptor 1)
- SEPTIN11 (septin 11)
- CNP (2',3'-cyclic nucleotide 3' phosphodiesterase)
- HIGD1A (HIG1 hypoxia inducible domain family member 1A)
- GTSE1 (G2 and S-phase expressed 1)
- MAGEA3 (MAGE family member A3)
- GLT8D1 (glycosyltransferase 8 domain containing 1)
- CST3 (cystatin C)
- COASY (Coenzyme A synthase)
- LAMC1 (laminin subunit gamma 1)
- ETFB (electron transfer flavoprotein subunit beta)
- DKK1 (dickkopf Wnt signaling pathway inhibitor 1)
- REEP5 (receptor accessory protein 5)
- CRLF3 (cytokine receptor like factor 3)
- CDC123 (cell division cycle 123)
- DCXR (dicarbonyl and L-xylulose reductase)
- ACACA (acetyl-CoA carboxylase alpha)
- PPP1CA (protein phosphatase 1 catalytic subunit alpha)
- BASP1 (brain abundant membrane attached signal protein 1)
- ZCCHC24 (zinc finger CCHC-type containing 24)
- DAG1 (dystroglycan 1)
- KIF2C (kinesin family member 2C)
- SNX10 (sorting nexin 10)
- ITGB1BP1 (integrin subunit beta 1 binding protein 1)
- TSPAN8 (tetraspanin 8)
- CCNF (cyclin F)
- ACTN1 (actinin alpha 1)
- KRT10 (keratin 10)
- LAGE3 (L antigen family member 3)
- TRAPPC3 (trafficking protein particle complex subunit 3)
- CETN3 (centrin 3)
- TOP2B (DNA topoisomerase II beta)
- MXRA7 (matrix remodeling associated 7)
- SLC26A2 (solute carrier family 26 member 2)
- UBR7 (ubiquitin protein ligase E3 component n-recognin 7)
- BRCA1 (BRCA1 DNA repair associated)
- RETREG3 (reticulophagy regulator family member 3)
- HOXC6 (homeobox C6)
- LTBP3 (latent transforming growth factor beta binding protein 3)
- USP1 (ubiquitin specific peptidase 1)
- BST2 (bone marrow stromal cell antigen 2)
- PSCA (prostate stem cell antigen)
- SPARC (secreted protein acidic and cysteine rich)
- GOLT1B (golgi transport 1B)
- SEC23A (SEC23 homolog A, COPII component)
- PTGDS (prostaglandin D2 synthase)
- UAP1 (UDP-N-acetylglucosamine pyrophosphorylase 1)
- GALNT2 (polypeptide N-acetylgalactosaminyltransferase 2)
- LYPLA1 (lysophospholipase 1)
- ATP6AP1 (ATPase H+ transporting accessory protein 1)
- FABP4 (fatty acid binding protein 4)
- HLTF (helicase like transcription factor)
- ANPEP (alanyl aminopeptidase, membrane)
- HTATIP2 (HIV-1 Tat interactive protein 2)
- SORBS3 (sorbin and SH3 domain containing 3)
- TFAP2B (transcription factor AP-2 beta)
- AKAP7 (A-kinase anchoring protein 7)
- TRAPPC4 (trafficking protein particle complex subunit 4)
- NME4 (NME/NM23 nucleoside diphosphate kinase 4)
- HLA-DPB1 (major histocompatibility complex, class II, DP beta 1)
- SLC37A4 (solute carrier family 37 member 4)
- PPARG (peroxisome proliferator activated receptor gamma)
- LGALS3BP (galectin 3 binding protein)
- TRIM14 (tripartite motif containing 14)
- CD99 (CD99 molecule (Xg blood group))
- ST3GAL5 (ST3 beta-galactoside alpha-2,3-sialyltransferase 5)
- LPL (lipoprotein lipase)
- PBK (PDZ binding kinase)
- SPCS1 (signal peptidase complex subunit 1)
- MAGEA6 (MAGE family member A6)
- GLB1 (galactosidase beta 1)
- XPNPEP1 (X-prolyl aminopeptidase 1)
- CD59 (CD59 molecule (CD59 blood group))
- ATP6V0E2 (ATPase H+ transporting V0 subunit e2)
- CENPA (centromere protein A)
- PLK1 (polo like kinase 1)
- KRT7 (keratin 7)
- PCBP4 (poly(rC) binding protein 4)
- UBE2E1 (ubiquitin conjugating enzyme E2 E1)
- ECI2 (enoyl-CoA delta isomerase 2)
- WDR82 (WD repeat domain 82)
- TACC3 (transforming acidic coiled-coil containing protein 3)
- SACS (sacsin molecular chaperone)
- RHOA (ras homolog family member A)
- UBL4A (ubiquitin like 4A)
- FXYD5 (FXYD domain containing ion transport regulator 5)
- CLCN3 (Cl-/H+ antiporter 3)
- CD58 (CD58 molecule)
- ACOT9 (acyl-CoA thioesterase 9)
- KIF14 (kinesin family member 14)
- ATF1 (activating transcription factor 1)
- ANXA7 (annexin A7)
- EMP3 (epithelial membrane protein 3 (MAM blood group))
- KDELR2 (KDEL endoplasmic reticulum protein retention receptor 2)
- PON2 (paraoxonase 2)
- ERBB3 (erb-b2 receptor tyrosine kinase 3)
- SCP2 (sterol carrier protein 2)
- QKI (QKI, KH domain containing RNA binding)
- TBC1D16 (TBC1 domain family member 16)
- RCN2 (reticulocalbin 2)
- SUV39H1 (SUV39H1 histone lysine methyltransferase)
- CEMIP2 (cell migration inducing hyaluronidase 2)
- FKBP10 (FKBP prolyl isomerase 10)
- EPB41L2 (erythrocyte membrane protein band 4.1 like 2)
- CDH2 (cadherin 2)
- CCNA2 (cyclin A2)
- YME1L1 (YME1 like 1 ATPase)
- CLTB (clathrin light chain B)
- KIF20A (kinesin family member 20A)
- TUBG1 (tubulin gamma 1)
- IFITM2 (interferon induced transmembrane protein 2)
- TCN1 (transcobalamin 1)
- LBR (lamin B receptor)
- CDCA4 (cell division cycle associated 4)
- CBX3 (chromobox 3)
- AURKA (aurora kinase A)
- MAGED1 (MAGE family member D1)
- TSPAN3 (tetraspanin 3)
- PRDX1 (peroxiredoxin 1)
- USP7 (ubiquitin specific peptidase 7)
- TNC (tenascin C)
- NUP62 (nucleoporin 62)
- CDK2AP1 (cyclin dependent kinase 2 associated protein 1)
- CENPF (centromere protein F)
- TGFBI (transforming growth factor beta induced)
- MAGEA12 (MAGE family member A12)
- MAN2B1 (mannosidase alpha class 2B member 1)
